# ADAMDEC1

Organism: Homo sapiens
Source: Harmonizome dataset LINCS L1000 CMAP CRISPR Knockout Consensus Signatures
Set type: gene perturbation
Association: gene-gene associations by differential expression of gene A following perturbation of gene B
Measurement: gene expression by L1000 assay

ADAM like decysin 1 (NCBI Entrez Gene Database, 27299)

Increased expression (249):
CA12, LTF, LCN2, IPO13, KRT14, S100A8, SERPINB2, SFN, TACSTD2, CSTA, PLAAT3, KLK10, ALDH2, TPSAB1, QPCT, AEBP1, SERPINA1, KLK11, MMP7, TCN1, SLPI, PLXNC1, SERPINB5, S100A12, PTK2B,
GJA1, GSTP1, KRT6A, S100A9, S100A11, PERP, OPN3, P3H2, SIRT3, PDZK1IP1, MMP9, KRT5, ALDH3A2, DSP, INAVA, ALDH3A1, RHCG, CTSH, NID2, KRT19, STAT5B, FN1, CAPG, MAP7, HS2ST1,
TESC, KRT6B, KRT15, HSPB1, CST1, SPON2, IGFBP4, FGG, COL6A2, CLEC11A, THBS2, FCN1, TPD52L1, NBEAL2, YBX3, MALL, LEF1, S100A7, RAB25, AMIGO2, SPATA20, CDA, TBL1X, DDR2, CD44,
BGN, CD200, CAPN1, TFPI2, CRISP3, NUSAP1, HOXC6, MZB1, PYGB, USP3, S100P, KLK5, MAGEB2, TRIM28, TGFB1, CIAO3, CD37, S100A10, VCAN, ACTN1, SERPINE2, INHBA, ZNF185, DSG3, ELF3,
G0S2, PLAAT4, MYOF, APOC1, UBE2M, CD81, SPOCK1, MAPKBP1, BAD, TP53I3, RIPK4, LSR, CST7, HSPA1A, SCNN1A, COL5A2, MUC1, HPGD, ADM, MRPS2, LAMB1, EFHD2, PILRB, KLK7, KRT7,
FXYD2, KRT8, CTBP2, G6PD, PLIN2, SCPEP1, CLTB, EPS8L1, RUFY3, BSG, ITGB4, COCH, SERPINB4, SCGB1D2, RNF19B, CD8A, TARP, PGGHG, MPRIP, ETFB, LMNB2, GRK2, NSUN5P1, GAL, CALML3,
PAEP, COL6A1, BPI, PRG2, H1-0, ACADVL, TCIRG1, CYBA, LCK, PXN, GREB1, APMAP, EML3, SLC47A1, PCP4, SLC25A14, DGKZ, ELANE, SPRR1B, SPRR3, LAD1, DHRS2, TRIM29, PAN2, CKS2,
SH3TC1, IL1RN, CEACAM8, CLCA2, STK10, ANKRD36, NUCB1, SDC1, ITGAM, INHBB, PRSS3, UBE2S, BCR, H1-10, VNN1, CTSD, CLIC3, DCT, PGD, FASN, FADS1, TNFAIP8, SLC4A2, ANTKMT, HMOX1,
SRC, MINK1, CHI3L1, TAX1BP3, BCL2L1, KLK8, RNASE2, SERPINB3, PIEZO1, ANGPTL4, PKP3, PDZD8, CLCN7, GLB1L2, TMEM158, FAAH, KRT17, SSBP3, AMH, SH3GLB2, TRAPPC6A, PGAP6, PRAME, ADCY1, HGSNAT,
SCN3A, PKD1P1, CD55, MSLN, MAD1L1, ARID1A, CTPS1, MED13, DSC2, ZSWIM8, EMP3, WFDC2, PRODH, F12, CUX1, ZNF580, CNOT3, ARF3, FCER1G, TLK2, RHOB, PLEKHM1, CRYBG1, ECM1

Decreased expression (250):
TXNDC9, IFI44L, IFIT1, FABP4, LCP1, NFATC3, CXCL14, ADH1B, MAB21L2, ISG15, TOX3, PRDX2, FABP1, ACKR3, RSAD2, HNMT, IFI27, ANOS1, IFI44, IFI6, CLU, CRYAB, SDC2, MX2, OLFM1,
RTN2, DAXX, CLIC5, LRIG1, MX1, LAMP3, ENPP1, TCIM, SNAP25, OAS2, SELENOP, GPM6A, ACTG2, RELN, CXCR4, DES, HAT1, CFH, CCL8, CHN1, GPC3, FXYD6, BST2, PCSK1, CHGB,
MNAT1, KRT20, XPO7, STMN2, THBS1, MT1E, AQP1, MT1M, TMEM100, TGFBR3, B3GALNT1, ATP1A2, MYBPC1, SCRG1, HLA-DRA, CDC42, RGL1, PLA2G2A, TFPI, HOMER1, FGF13, PLAT, COL14A1, CTSC, TRIM36,
VWF, OAS1, ACP5, DCTN4, FAM107A, MECOM, PID1, SST, DDX60, ZIC1, SSPN, CPVL, AP1S2, CH25H, TMT1A, MXI1, MFAP4, NES, SPARCL1, PTPRN2, LUM, CRIM1, SERPINB8, A2M, TNNC1,
PTPRZ1, PTGER4, SLC26A3, LMAN1, TSPAN13, MATN2, MYOT, ATP2A2, CBR3, LRRC17, TENT5A, COG5, MS4A12, NR4A2, RCN2, CHRDL1, ATG5, MMP3, DEK, JAM2, CDYL, HSPD1, TRPS1, CHEK2, CASQ2,
LRRN3, GPM6B, FRY, SLC22A4, ACKR1, C7, HCP5, IL17RB, GRB7, ZCCHC2, ATP6V1B2, C1QA, TSPAN7, OASL, P2RY14, NEFH, PDCD10, ADH1C, GSN, IFIT3, CRABP1, CLCA4, TFRC, PBK, GPNMB,
NLGN4X, CLCN3, MYOZ2, ITIH5, RNASE1, NR3C2, NTRK2, GABARAPL2, MCL1, THBD, PKIA, C8orf33, MT1F, SYNM, SLIT2, CFD, CNR1, TTN, SPART, EIF5, NFIB, PDE4B, CTSS, FRZB, GLRB,
PNMA1, GALNT12, CA4, CD36, ZG16, FOXF1, CCT5, IFITM1, CADM1, COMMD10, NFASC, NDNF, DKK3, IFIH1, PDZD2, DNAJA3, EDNRB, DOK5, ACTR10, SKP1, SMAD5, NDUFB5, NEDD9, SAMD4A, SEMA6A,
STOM, ASF1A, XK, SCGB1A1, EPB41L3, GGH, PLP1, TNNI1, ENSA, IL6, ARL4A, MYH11, SGCE, ANK2, IDO1, CTTN, SELE, FAM13B, CGRRF1, PPP2R2B, BAG2, PEX2, LYVE1, SV2C, PYROXD1,
CEP15, LIMCH1, ST6GALNAC5, TTC33, MEN1, MARCHF3, FGFR2, RHOBTB1, EXOC5, CCL13, CXCL11, HSPA13, POGLUT2, ARID4A, FYCO1, LHFPL6, MPDZ, SFRP1, CSRP3, SLN, CASP2, TSPAN3, PLEKHB1, IGF2BP3, HERC5

Link: https://ncbi.nlm.nih.gov/gene/27299
